MRGPRX4 knockdown 96h HT29
Homo sapiens, Enrichr library L1000 Kinase and GPCR Perturbations

Set type: genes differentially expressed after knockdown, knockout, mutation or overexpression of the named gene
Resource: https://clue.io/

Up-regulated or higher (300):
ABCC5, ABHD18, ACTG1, ACTR5, ADAM20, ADD1, ANXA5, APPBP2, ARFGAP2, ARHGEF10, ASPSCR1, ATG3, ATOX1, ATP12A, ATP6V0A2, B3GAT3, BATF3, BIRC2, BIRC3, BLTP2, BRD3, BRF1, BUD31, C2CD2, C5,
CALCB, CAPN1, CAPRIN2, CARD8, CBARP, CBFA2T2, CBX2, CCDC57, CCDC88C, CCDC92, CCT6B, CDK17, CDK5R1, CDKN2D, CDS1, CEP350, CHRDL1, CHRNE, CHST11, CKAP5, CLEC3B, CLEC4M, CLSTN1, CLTC, CMKLR2,
CNOT8, CNTLN, COA4, COLGALT2, COX8A, CPLX2, CPSF4, CREBBP, CREM, CRIPT, CRLF1, CRX, CSAD, CT62, CTSO, CXCL5, DBF4, DCLK1, DCLRE1A, DDX21, DEAF1, DHDDS, DNAJC16, DNAJC3, DNASE1L2,
DNMT3L, DOCK6, DRD4, DTNB, DUSP14, DYM, ECE1, EEF1AKMT2, EGR4, EIF4EBP1, ELK1, ELOVL2, ENPP4, EPHB2, ERF, ERO1A, F3, FAM182B, FAM193A, FAM53B, FAM8A1, FARP2, FBXL5, FBXO22, FBXW11,
FEN1, FIP1L1, FOXC1, FTL, FUS, FZR1, GAA, GABARAPL3, GDF5, GET1, GFOD1, GLB1L, GLRA1, GOLGA8H, GPATCH3, GRIK1, GSTZ1, GTF3C4, GUK1, H1-1, H2AC13, H4C8, HCFC1, HDAC2, HDGFL3,
HECTD4, HLA-C, HMGXB4, HNRNPA0, HOMER2, HOXA4, HOXD9, HPR, HSPE1, HTR1A, HYAL4, IGH, IGLV1-40, IGSF1, IKZF5, INTS7, ITGB8, KAZALD1, KCNC3, KCNQ1, KIF1C, KLF4, KLHL25, KYAT1, LAG3,
LILRA3, LIPG, LLPH, LOC100272228, LOC388796, LPP, LRP10, LRRC1, LUC7L3, LY9, LYPLA1, LYPLA2P1, LZTS1, MAP1LC3C, MAPKAPK2, METTL8, MLC1, MMP25, MPC2, MRGBP, MROH9, MTO1, MYCBP2, MYLK, N4BP3,
NAT1, NDE1, NDUFV1, NIP7, NKX2-5, NPC1, NPDC1, NPHP4, NR2F2, NSL1, OAZ3, OMD, OPRM1, OR7A17, OSTM1, P4HA1, P4HA2, PAICS, PGK2, PHLPP1, PIAS2, PIK3R4, PKNOX1, PLCE1, PMPCB,
PNN, PNPLA3, POLR2L, POU6F1, PPIE, PPP2R5B, PPP2R5C, PRDM1, PRELID3B, PRKAB2, PRKDC, PTGFR, PTPN6, PTPRC, QKI, RAB1B, RAB31, RABIF, RELB, RFC1, RHOA, RNF17, RNF40, RNPS1, RPL15,
RPL35A, RPL36, RPS26, RRBP1, RXRG, SAT1, SCARB1, SDCBP, SEC24D, SEC61B, SEPTIN6, SETBP1, SH3BP2, SHPK, SIGMAR1, SLC19A1, SLC25A44, SLC27A5, SLC35A5, SLC39A6, SLC6A2, SLC9A7, SLPI, SMARCA4, SNHG20,
SNTB2, SPATA6, SPINT2, SPP1, SPTBN1, SPTLC2, SRGAP2, SRSF3, ST3GAL5, STAMBP, SYNGR2, SYNGR3, TAF6, TAPBP, TAS2R13, TBL2, TDP1, TDRD3, TFE3, TJP1, TMLHE, TNNT2, TPRA1, TRBC2, TRGV5,
TRIM27, TRIO, TRMT112, TRPV1, TSPYL2, TUBA1B, UPK3B, USP24, UTP14C, VSTM4, VWA7, WDR12, WNT8B, YAF2, YARS1, YIPF1, ZC3H15, ZCCHC14, ZDHHC3, ZFAND3, ZMAT3, ZMAT4, ZMYND8, ZNF493, ZNF614

Down-regulated or lower (300):
GPR27, SLC22A4, MOGAT2, CLN6, ZNF711, ZNF484, HK2, DUSP21, DOK5, LOC100130331, ZFTRAF1, GSTT2, ARHGEF15, SLC6A4, PPP1R1A, OR2F1, PITX3, RAPGEF1, CNTNAP2, LSM5, KPNA1, SLC26A10P, MED17, ENTPD5, MTOR,
GLUD2, OR1D2, TANK, AGAP2, SIGLEC9, DOHH, BTBD2, CALCRL, NHLH2, TGFA, PPIL6, MAP2K7, CREB1, FKBP8, MAPK11, KIAA0509, VAMP5, CSTF2, PCDHA2, ADAM22, MPPED1, PAX4, STUM, MYO3A, LBR,
WDCP, MEAK7, NRG2, OR5I1, H2BC21, SAG, MOCS3, BTN2A3P, GNAT1, SLC5A7, ZFP2, NFKBIL1, PRKD1, NCR2, ZNF133, IRS4, ZNF3, NYNRIN, MRPS15, PHTF2, RIMS1, MYO1A, LAMA5, TAL1, CPA3,
DNAI4, ZNF16, ZNF287, BUB3, TAS2R3, ZNF44, INO80D, CD4, HNRNPK, SGF29, CXCL11, RFX1, PCDHGA9, CNGB3, RPL27, ARPIN, NPY4R, PTK7, ABCC1, SMIM2, ARHGDIA, CCNT2, KLF3, DYNC1I2, PSG9,
CLSTN3, SH3GLB1, RASA3, AFF4, KIF18A, SLC10A1, WASHC5, LAIR1, REEP2, MPL, KLHL23, PGRMC2, GIPR, RPRD1A, TBC1D22B, NHERF2, RBBP9, PML, BAIAP2L2, KIR2DL1, SLC6A3, GRK3, MAPT, CCT8, GSTCD,
ZNF556, MRM1, TTC22, ARK2N, HOXB8, ARMCX4, ADRB1, AGO1, RBPJL, RPL29, HTR1D, OGT, TWF2, PAPOLA, GYPE, CATSPERB, BRWD1, IFNA1, CD68, CD2AP, RRAGD, R3HCC1L, SLC28A2, ATRAID, PNLIPRP2,
PBOV1, GHRHR, ITPR2, CEACAM4, GDI1, RAD54B, S100A3, TREH, AMBN, KIAA1614, EIF1, TRIM46, GUCY1A2, SPIDR, COPS5, H2BC15, IFNAR1, GPX7, BICD1, CRELD2, FBXO21, EPO, AGXT, LILRP2, KCNC1,
CD300C, CBX8, HHLA1, RNF130, EIF1AX, RAG1, FDX1, RPS24, KCNE2, PLPPR3, FASTK, AFDN, MYO19, PRR34, TPT1, TRPA1, ST14, GLUD1, UPK3A, ECHDC3, PPP4R4, RPS3A, SPIN2A, KLHL24, DPEP2,
ADTRP, XRCC3, PAX1, UNC5B, RWDD2A, BET1L, POU4F3, LOC100131825, TFEC, PDCD1, CRHR1, CUL7, HADH, LOC389906, KIAA1654, OMP, FCER1G, RASSF9, KLK14, PSMC1, SLC6A5, FEZF2, CSF1R, PDE6A, CLEC1B,
DSCC1, ALOX12P2, HCG9, NLRP2, CAT, BST1, TNIP3, FAM32A, EGOT, CROCCP3, DOCK5, C1QA, LOC440792, SYDE1, CPLANE2, TAF1A, LPCAT4, MOCS1, GPR3, PSMC5, VSX1, ANKFY1, MAGEH1, OR10H2, MTSS2,
IAPP, MEP1B, LIN28A, TMEM184C, ERC2, TM4SF5, COL7A1, UEVLD, CCNB1, PACS1, VEGFC, TMEM74B, FIS1, DNM1L, GPR63, MYOZ1, SLC25A1, MELTF, WDR62, ITGB5, PLEK2, GINS1, LPAR4, OTOF, NIT1,
SNCG, MIA2, ZCCHC10, FLJ11710, MAG, TMEM50A, ATP1B4, KLRC3, NOX3, KIAA0930, DDX1, HDHD5, GLRA2, DES, GAB1, GREM2, GLS2, SMUG1, PRIM2, EPS8L3, AGGF1, MTUS1, USP49, DAGLA, CLEC4E
